# GSE235066 7 V 2 CISPLATIN HUMAN

Organism: Homo sapiens
Source: Enrichr library RummaGEO DrugPerturbations 2025
Set type: genes differentially expressed after treatment with a drug or compound
Resource: https://rummageo.com/

Up-regulated or higher (647):
ABCA2, ABCB8, ABCC3, ABCG1, ABHD12, ABTB1, ACKR3, ACOT7, ACSL5, ADA, ADORA2B, ADRA2B, ADRA2C, AGFG2, AGPAT3, AKAP17A, AKR1C1, AKR1E2, ALG12, ALKBH5, ALOX5, ALPG, AMH, AMPD2, ANKRD13D,
ANKRD35, ANKRD39, ANKRD9, ANKS1A, ANO9, ANXA10, ANXA9, AP1G2, APBA2, APOBEC3H, ARAP1, ARC, ARHGEF1, ARHGEF10L, ARHGEF16, ARHGEF18, ARMC5, ARPC1B, ARRDC1, ASB13, ASCL2, ATG4B, ATG4D, ATP6V0E2, B3GNT8,
B4GALT4, BAIAP3, BBS2, BCAR1, BCL6, BCL7C, BEGAIN, BLOC1S4, BMP3, BOK, BRICD5, BST2, BTBD2, BTG2, C19orf81, C1orf21, C1QL1, C1QTNF6, C2orf81, CAB39L, CABLES2, CABP7, CALHM2, CALML5, CAMSAP3,
CAPN10, CAPN15, CARD10, CASKIN1, CBARP, CBFA2T2, CBR1, CCDC12, CCDC124, CCND3, CCNF, CD82, CDAN1, CDC42EP5, CDKN2D, CEACAM1, CEACAM7, CERS3, CES2, CFAP298, CGB5, CHADL, CHFR, CHID1, CHTF18,
CIMAP1B, CLCN2, CLDN3, CLDN4, CLEC11A, CLIC3, CLMB, CNNM3, COL6A1, COMT, CORO7-PAM16, CPAMD8, CPSF1, CROCC, CTBP1, CXXC5, CYP4F22, CYSRT1, D2HGDH, DBNL, DEF6, DEF8, DEGS2, DGKQ, DHFR,
DHRS13, DHTKD1, DLEC1, DMBX1, DMRT2, DNAAF5, DNAJA3, DNAJA4, DNPEP, DOCK6, DOK4, DPEP3, DPH2, DPYSL4, DSCAML1, DTX2, DVL2, DVL3, E2F4, E4F1, ECI1, EDARADD, EEFSEC, EEIG1, EGFL7,
EHD1, EHD2, EMC8, EML2, ENKD1, EPAS1, EPDR1, EPHB3, EPHB6, EPN2, EPS8L2, EPS8L3, ETV5, EVA1B, EVPL, F8A1, FAAP100, FABP6, FAM114A1, FASN, FASTK, FBXL18, FBXW5, FCSK, FGFR3,
FGFR4, FLYWCH1, FNDC10, FNDC11, FOLR2, FOS, FOXD2, FOXRED1, FSCN1, FURIN, GAA, GADD45B, GAK, GALK1, GALNT11, GALR2, GATA2, GATA3, GATA5, GATD3, GCDH, GFOD1, GIPC1, GJD3, GMEB2,
GNB1L, GPAA1, GPC1, GPD1L, GPR157, GPR27, GPT2, GRIN2D, GRK2, GRTP1, H1-5, H2AC14, H2AC7, H3C7, H4C15, HAGH, HAGHL, HEXD, HEY1, HIP1R, HMX1, HMX2, HOOK2, HOXC10, HPCAL1,
HPGD, HPS1, HS1BP3, HS6ST1, HS6ST3, HSF1, HSPA1B, ID3, IER5, IFRD2, IGFBP3, IGSF8, IGSF9, IKBKG, INKA1, INPP5A, INTS1, IRF5, IRX4, ISYNA1, JAK3, JUN, KCNH3, KCNJ12, KCNK5,
KCNN4, KCNS3, KDF1, KDM4B, KIAA0513, KIAA2013, KIF18B, KIFC3, KLHDC4, KLHL17, KLK8, KRT86, LEMD2, LETM1, LGALS9C, LHPP, LIMCH1, LIMS4, LIPK, LLGL2, LMNB2, LMNTD2, LOC102724428, LOC102724560, LONP1,
LRATD1, LRFN2, LRP5, LRPAP1, LRRC26, LRRC3, LRRC41, LRRC45, LRRC8A, LRRTM4, LRWD1, LSR, LTBR, MAEA, MAFA, MAGEA1, MAMDC4, MAN2B2, MAOA, MAPK12, MAPK13, MAPK7, MAST3, MATN2, MAU2,
MCM3AP, MEAK7, MED29, MED9, MEGF6, MIB2, MICALL2, MIEF2, MLPH, MMAB, MON1B, MPND, MPRIP, MPST, MRM1, MROH1, MRPL34, MRPS11, MUC20, MUTYH, MVD, MXD4, MYEOV, MYH14, MYH9,
MYO1E, MYOM2, MYORG, MZT2A, NAA60, NADSYN1, NAXD, NCBP2AS2, NCF4, NCLN, NCOA1, NCOR2, NDN, NDUFS8, NELFA, NFATC1, NKD2, NKPD1, NKX6-2, NLRP1, NOC4L, NOTCH1, NOTCH3, NOXA1, NPAS2,
NPDC1, NRBP2, NRTN, NSUN5, NTHL1, NUBP2, NUMBL, OGFOD3, OLR1, OPLAH, OSBP2, OSBPL2, PACS2, PALM3, PALMD, PANK4, PAXX, PCBD1, PCSK1N, PCSK4, PCSK6, PCSK7, PDE3B, PDXDC1, PDXK,
PEDS1, PEDS1-UBE2V1, PEPD, PER3, PERM1, PFAS, PFKL, PGAP3, PGP, PIDD1, PIEZO1, PIGG, PIM3, PIP5K1C, PITPNM1, PITX1, PIWIL1, PLA2G2A, PLA2G2F, PLEKHM1, PLIN3, PLLP, PLPP2, PLXNA1, PLXNB3,
PLXND1, POLGARF, POLR3E, POLRMT, POMGNT2, POU2AF2, PPAN-P2RY11, PPP1R16A, PPP1R26, PPP2R3B, PPP6R1, PPP6R2, PRICKLE3, PRICKLE4, PROC, PROM2, PRR15, PRR22, PRRT1, PRSS27, PRSS8, PRXL2B, PTBP1, PTGER4, PTGES,
PTK6, PTOV1, PTPRF, PTPRQ, PTPRS, PYCR3, PYM1, QPCTL, QPRT, QTRT1, RAB11FIP3, RAB20, RAB26, RAB37, RAB40C, RAD23A, RASA4, RASAL1, RAVER1, RBM38, RBM42, RDH13, RECQL4, REEP4, RELT,
REX1BD, RFX2, RGS12, RHBDD3, RHBDF2, RHOBTB2, RHOT2, RHPN1, RILPL1, RIN1, RIPK3, RIPK4, RMDN3, RMI2, RNASE12, RNASEH1, RNF126, RNF166, RNF187, RNF4, RNPEPL1, RPP21, RPUSD1, RRAD, RTL10,
RTL8C, S100A14, SAMD10, SAPCD2, SCAND1, SCNN1B, SCNN1D, SDC1, SEMA3B, SESN2, SETD4, SGSH, SH2D3A, SH3BGRL, SHC1, SHKBP1, SHROOM1, SIM2, SIRT7, SIX5, SLC10A3, SLC14A1, SLC1A1, SLC1A7, SLC25A39,
SLC29A1, SLC2A4RG, SLC2A6, SLC35H1, SLC38A10, SLC39A13, SLC39A3, SLC44A3, SLC49A3, SLC52A2, SLC66A2, SLC66A3, SLC6A14, SLC8A2, SLCO4A1, SLX1A, SMTN, SNAI3, SOX18, SPATA20, SPIDR, SPINK4, SPIRE2, SPOCD1, SPSB3,
SRC, SREBF1, SRSF5, ST14, ST3GAL4, ST3GAL5, STARD10, STK11, STK11IP, STK25, STK40, STRN4, SULT4A1, SUN1, SURF6, SWSAP1, SYNE4, SYNGR1, SYT3, SYT8, SYTL2, TADA2B, TAF1C, TAPBP, TBC1D8,
TBC1D9B, TBCC, TBX1, TBX2, TCAF2, TCF15, TCF19, TECPR1, TEDC2, TEKT5, TELO2, TGM5, THAP7, TIAM1, TJAP1, TJP3, TLE2, TLE6, TMED1, TMEM121, TMEM134, TMEM177, TMEM184B, TMEM201, TMEM222,
TMEM238L, TMEM259, TMEM51, TMEM52, TMEM54, TMPRSS13, TMPRSS4, TMT1A, TMUB1, TNFRSF1B, TNIP2, TNXB, TOLLIP, TOM1L2, TONSL, TPPP, TRABD, TRAK1, TRAPPC12, TRIM11, TRIOBP, TRMT2A, TRMT44, TRPM4, TRPV2,
TSC2, TSEN34, TSHZ3, TSLIG3C, TSPAN14, TSR3, TTC22, TTC9, TTLL12, TUBB2A, TXNRD3, TYSND1, UBE2J2, UBE2O, UBIAD1, UBL4A, UNC5B, UPK3BL2, UQCC3, UQCC4, USP20, VEGFA, VSIR, WFS1, WNT3A,
WSCD2, ZDHHC8, ZFP36, ZFP64, ZFPL1, ZFPM1, ZMYND11, ZNF205, ZNF287, ZNF296, ZNF316, ZNF335, ZNF362, ZNF467, ZNF488, ZNF512B, ZNF696, ZNF750, ZNF76, ZNF837, ZNRF1, ZWINT

Down-regulated or lower (599):
WWC2, GPAM, PRIM1, FMNL2, HNRNPR, ADAMTS12, TRIM5, NRP1, SPART, KAT6A, TRAF6, FGD6, USO1, HSP90AA1, AXL, RAB3B, TPT1, RNF145, POPDC1, OPHN1, IARS1, RNF175, ADNP2, SLFN12, PRKAB2,
BCL11B, SMURF2, CTNNAL1, MTUS1, ZNF587, IGF1R, EPRS1, MAP1B, WT1, RBM12, TMEM237, IFI16, WDR12, GPBP1, HNRNPA3, ZNF426, RBMX, EIF5, DNAJC10, KIF18A, SETD5, CDK12, MBD4, F3, PIK3R3,
ETF1, POLG2, UBA2, BCLAF1, KIF21A, PLXDC2, INTS6L, SALL2, WTAP, NSD3, MEGF9, EHF, NIBAN1, SLC35B4, RBBP8, ZFYVE9, KPNA4, IFTAP, AASS, EPGN, PLEKHA2, CDK19, NOX4, ATXN7, NUP54,
ARMCX2, PICALM, CBX1, CDC42BPA, DLX1, RAPGEF2, ISL1, ZNF736, UTP20, PPP2R2A, TASOR2, KTN1, ETS1, ARMCX1, ELOVL2, PLBD1, BAZ1B, CD274, RTL8B, ZNF638, CHST11, HNRNPH3, MAP3K20, LRRN1, DLGAP5,
ZNF12, MTMR2, UPF2, SECISBP2, ZNF608, HOXA9, PAFAH1B1, METAP2, FRMD6, GLRX, PTPN13, TAF1D, NCBP3, ANKIB1, ZBED3, B3GALNT2, OGA, BRD10, NXPH2, SERTAD2, MSL1, TNIK, ALKBH8, CTR9, RBFOX2,
CEP170, RTTN, NSA2, GOLIM4, ITGA6, PCDH18, TRABD2A, FKBP14, FANCD2, CEP95, PPFIBP1, ADNP, ZNF512, USP48, NUP155, B4GALT5, ZNF562, ERLIN2, E2F3, TRIM37, WDCP, SEC24B, DAPP1, ITGA2, NLK,
ZNF322, HMGCR, ABCC4, DPYD, FCHSD2, CAPRIN2, BRCA1, ERAP1, VEZT, GCNT2, BARX2, LY75-CD302, TRAPPC11, ZNF286A, HOXA10, SPAG9, PTPN11, NPM1, ASNS, ESM1, IPO5, CPSF2, PATL1, KATNAL1, KIDINS220,
AMOTL1, CWF19L2, TARDBP, GUCY1B1, ASCC3, VGLL2, G0S2, TCF12, ARSJ, HPSE, MAP7D3, WDR43, PRG2, ADH5, LRRFIP1, AREG, CAPRIN1, GSK3B, GALNT15, RFX7, MEX3C, COL5A2, RYR2, ZMYM4, MBTD1,
HAS2, CCL13, SLC23A1, SLC16A1, AVL9, CSDE1, ARHGAP18, DZIP1, TWIST1, STC2, CELF1, CACHD1, TMCC3, TIAM2, TIAL1, CPLANE1, TTC39C, AFDN, SRGAP2, HNRNPA2B1, TTL, PLAA, DDX46, YTHDC1, CKAP2L,
SLC25A2, RRP15, FXR1, NKRF, HSPA4, HNRNPH1, UPF3B, CLSPN, MALT1, DOCK7, TMTC2, PEG10, ELP2, ANLN, DHX33, ZRANB3, PPFIA1, PLRG1, IL13RA1, ABL2, MAML2, PUS7, CTNND2, RCOR1, SIK2,
RABGGTB, UTP3, SPIRE1, MLLT10, CTSC, IKZF3, PCF11, SMARCC1, NAV3, EIF4G3, CLCN3, ANXA3, KYNU, PUM3, NT5E, DHX9, IL1A, ADAMTS5, MYO1B, UHRF2, CTSS, DLG1, TIMM10B, PRR11, LYPD6,
PLEKHA5, ZNF397, BACE1, R3HDM1, R3HDM2, ZNF664, RRAGC, RAPGEF5, OXCT1, SLC39A14, NUP153, ABCB7, PTPRK, TUG1, LIPG, ZNF33B, HMGXB4, TRIP12, THSD7B, ZNF510, DHX40, MPHOSPH6, PPP6R3, DYNC1I2, TRAT1,
UTY, WRN, KLHDC10, EFEMP1, PKP4, NAF1, CCNK, UBE2E1, KCNJ15, BUB1B, CRYBG1, POGZ, CEP295, DIXDC1, ZNF662, DNAJC13, MXRA7, PRRC2C, CD44, SEPTIN11, FUT8, MTHFD2, SYNCRIP, CCNT1, PLEKHA8,
SKIC3, WDR17, BCL2A1, PPP1R3C, GPX8, NEMP1, SERPINB8, ZNF462, THUMPD3, NRG1, RANBP6, OSMR, DOCK10, PTPN12, GLMN, AHI1, FBXW2, RAB3GAP1, MAMDC2, PGAP4, PUM2, ANKRD40, OTUD7B, CDV3, DCBLD2,
DHX34, MFHAS1, ANO1, GTF3C4, RASAL2, SRPK2, BAZ1A, TNRC6A, NRIP3, BUB1, FMN1, TAB3, JMJD1C, DDI2, NAA35, SERPINE2, PALM2AKAP2, BPTF, NFYA, OGT, CIBAR1, CNOT6, TUT7, LAMB1, EIF4G2,
KIAA1671, DNAJC2, TMSB15C, PEAK1, KDM1B, LRRC4, ICE1, LARS1, NUP43, THBS1, FHDC1, TIMP2, PRTFDC1, ZFP62, ANP32B, ITGA1, TARS1, EVC2, TMEM245, TUT4, VIRMA, NOL8, MYO5C, USP13, ZNF189,
NPEPPS, DDX52, EIF5B, PLCXD2, HSP90B1, DDX56, ERCC6L, CDKN2A, SMC1B, SDAD1, SH3GL3, KCNMA1, SLC1A3, RABEP1, CXCL2, MGAT5, LSM1, RNF169, PHF14, MTRF1L, PALS1, TPR, PSME4, CNN3, MYB,
SCRN1, HOXD13, TAF15, ANTXR1, VPS50, TLE4, ALS2, DDX18, CEP15, SETBP1, SH3GL2, GLIPR1, FAM149B1, CBL, CNTRL, PARVA, FSTL1, MED14, IFI44, SLFN5, TRIM44, KIAA1549L, GDPD1, CSNK1G1, TPP2,
NUP50, NIN, HSPD1, FAT3, GNG11, L3MBTL3, ADAM22, NEDD4L, CCDC43, ZNF561, TJP1, PARP8, MUSK, ZFP91, LRFN5, TGFA, CYP39A1, TNFAIP3, SBF2, TAB2, ALX1, KBTBD2, EIF3A, MN1, SERPINB7,
LRP12, MBD5, LRP6, EHBP1, PON2, FUBP1, BRWD3, ZC3H8, RRM1, SMIM10, CACNA2D3, PLS3, RPL39, NSRP1, PLA2R1, MEX3A, SCG2, SAMD12, CNRIP1, RNMT, ZNF83, ZNF700, ETV6, HMGCS1, THAP12,
DSG3, SSH2, UBE2H, MTREX, ZNF669, B3GALNT1, NID1, DMRTA1, JADE3, GDAP1, SLC25A37, PALLD, ZNF804A, STK39, ATP1B1, PAPSS2, DMRTA2, EFNB2, RIGI, USP32, ARHGAP21, AKT3, SEMA3A, ZNF277, DUSP4,
IPO8, PPP2CB, ZKSCAN8, IGFBP7, SLC9A7, ERRFI1, MAK16, TMEM98, KPNB1, ZNF827, UBASH3B, CSRP2, CDH2, EPB41L2, KLF7, DMTF1, PANX1, DYNLL2, HNMT, MTURN, KIF23, CSNK2A2, ENC1, PTPN2, ZNF711,
ZNF641, BAZ2B, FBXO32, SET, CCDC68, PIAS1, CCDC93, NIPBL, EMSY, RAB31, DYRK1A, GATAD1, RNF144A, HDAC2, APP, CDKAL1, SLC38A1, PCM1, DAND5, REV3L, FAM20B, RGMB, ADAMTS3, TFRC, CALU,
SECISBP2L, SPOCK1, STK4, C12orf75, WDR26, GJD3, TRPA1, MMP12, AKAP12, MAPK6, ZBTB35, KMT2E, ANKRD18B, TOP1, ZFTA, CTTNBP2NL, YWHAG, IL1R1, POGLUT3, SLTM, DDHD2, ELAPOR2, DDX17, PMEPA1

Study: GSE235066
